# BRD-K88378636_withaferin-a_HME1_3_h_3.33_um

Organism: Homo sapiens
Source: Harmonizome dataset LINCS L1000 CMAP Signatures of Differentially Expressed Genes for Small Molecules
Set type: small molecule perturbation
Association: gene-small molecule associations by differential expression of gene following small molecule perturbation
Measurement: gene expression by L1000 assay

Increased expression (62):
1060P11.3, ARHGEF2, ATF3, BAG3, BTG2, CDKN1A, CHAC1, CSRP2, DDIT3, DNAJA1, DNAJB1, DUSP1, DUSP2, EGR1, EGR2, EGR3, FBXL12, FOS, FOSB, FXYD5, GADD45B, GAS1, GEM, H2BC8, HERPUD1,
HSPA6, HSPA8, HSPH1, IER2, IER5, IGFBP5, IGL, JMJD6, JUN, JUNB, KCTD5, KLF2, KLF4, KLK10, MAFF, MCL1, MEIS2, NR4A1, NR4A2, PEG10, PER1, PEX11A, PIK3R1, RGS1, RPL10,
RSRP1, SIK1, SRSF7, SYNM, TENT5C, TPBG, TSC22D3, TSPYL2, TWIST1, WARS1, ZFAND5, ZFP36

Decreased expression (69):
- ACKR3 (atypical chemokine receptor 3)
- AGTR1 (angiotensin II receptor type 1)
- ALOX5 (arachidonate 5-lipoxygenase)
- ALOX5AP (arachidonate 5-lipoxygenase activating protein)
- ANXA7 (annexin A7)
- ARHGAP29 (Rho GTPase activating protein 29)
- BMP2 (bone morphogenetic protein 2)
- CA12 (carbonic anhydrase 12)
- CCL20 (C-C motif chemokine ligand 20)
- CD9 (CD9 molecule)
- CHGB (chromogranin B)
- CHST2 (carbohydrate sulfotransferase 2)
- COX7A1 (cytochrome c oxidase subunit 7A1)
- CRIP1 (cysteine rich protein 1)
- CXCL1 (C-X-C motif chemokine ligand 1)
- CXCL14 (C-X-C motif chemokine ligand 14)
- CXCL2 (C-X-C motif chemokine ligand 2)
- CXCL3 (C-X-C motif chemokine ligand 3)
- CXCL6 (C-X-C motif chemokine ligand 6)
- CXCL8 (C-X-C motif chemokine ligand 8)
- DCLK1 (doublecortin like kinase 1)
- EFEMP1 (EGF-like fibulin extracellular matrix protein 1)
- EOGT (EGF domain specific O-linked N-acetylglucosamine transferase)
- EPHA3 (EPH receptor A3)
- F13A1 (coagulation factor XIII A chain)
- F2RL1 (F2R like trypsin receptor 1)
- FASTKD5 (FASTK mitochondrial RNA regulator 5)
- FERMT1 (FERM domain containing kindlin 1)
- GUCY1B1 (guanylate cyclase 1 soluble subunit beta 1)
- HPRT1 (hypoxanthine phosphoribosyltransferase 1)
- ICAM1 (intercellular adhesion molecule 1)
- IFNGR1 (interferon gamma receptor 1)
- ITGAM (integrin subunit alpha M)
- ITGAV (integrin subunit alpha V)
- JAG1 (jagged canonical Notch ligand 1)
- KRT19 (keratin 19)
- LAMC2 (laminin subunit gamma 2)
- LTF (lactotransferrin)
- LXN (latexin)
- MLF1 (myeloid leukemia factor 1)
- MT1F (metallothionein 1F)
- MTSS1 (MTSS I-BAR domain containing 1)
- MYC (MYC proto-oncogene, bHLH transcription factor)
- NRIP1 (nuclear receptor interacting protein 1)
- OLFM4 (olfactomedin 4)
- PDGFA (platelet derived growth factor subunit A)
- PLA2G2A (phospholipase A2 group IIA)
- PLBD1 (phospholipase B domain containing 1)
- PLIN2 (perilipin 2)
- PNMA1 (PNMA family member 1)
- PRKAR2B (protein kinase cAMP-dependent type II regulatory subunit beta)
- PSD3 (pleckstrin and Sec7 domain containing 3)
- PTX3 (pentraxin 3)
- QPCT (glutaminyl-peptide cyclotransferase)
- RARRES2 (retinoic acid receptor responder 2)
- RELB (RELB proto-oncogene, NF-kB subunit)
- RETREG1 (reticulophagy regulator 1)
- S100A11 (S100 calcium binding protein A11)
- S100A8 (S100 calcium binding protein A8)
- S100A9 (S100 calcium binding protein A9)
- SDC4 (syndecan 4)
- SNAP25 (synaptosome associated protein 25)
- SOD2 (superoxide dismutase 2)
- STEAP1 (STEAP family member 1)
- TACSTD2 (tumor associated calcium signal transducer 2)
- TJP2 (tight junction protein 2)
- TNFAIP3 (TNF alpha induced protein 3)
- TNFAIP6 (TNF alpha induced protein 6)
- VCAM1 (vascular cell adhesion molecule 1)
